PIP4K2B
Homo sapiens, Harmonizome dataset CM4AI KOLF21J CRISPRi Gene Perturbation Atlas

phosphatidylinositol-5-phosphate 4-kinase, type II, beta. The protein encoded by this gene catalyzes the phosphorylation of phosphatidylinositol-5-phosphate on the fourth hydroxyl of the myo-inositol ring to form phosphatidylinositol-5,4-bisphosphate. This gene is a member of the phosphatidylinositol-5-phosphate 4-kinase family. The encoded protein sequence does not show similarity to other kinases, but the protein does exhibit kinase activity. Additionally, the encoded protein interacts with p55 TNF receptor. [provided by RefSeq, Jul 2008] (NCBI Entrez Gene Database, 8396)

Set type: gene perturbation
Association: gene-gene perturbation associations by differential expression of gene A following perturbation of gene B
Measurement: gene expression by RNA-seq

Increased expression (224):
GABRB2, FBXL8, PRR23C, BSND, NANOS3, ADRB2, FOXA1, NOXO1, HGD, RIMBP2, SLC26A9, MS4A4E, SLC6A2, LIPJ, ZNF98, USH1G, ARHGDIB, P2RY6, WEE2, PLVAP, FER1L6, LRRD1, RRAD, PEAR1, F2,
TMEM121, SPINK13, HBZ, TAS2R10, LGALS4, ASGR2, OR4D9, SP9, FABP12, OR5AR1, GNAT3, OR10A6, GSTM5, ZNF560, FETUB, LRG1, NFAM1, GPR22, SLC5A12, NOTUM, MYL7, FOXD1, LOC124900192, DEPP1, H3-5,
H2BC1, CD300LF, GPR35, SRGN, FAM220A, SRPK3, FOXC1, CCDC198, JAML, CATSPERZ, SAXO3, LRTM3, OR56B2, THSD8, FAM237A, RPS21-DT, AKAIN1, STPG3, CFAP206, DOK2, CFC1, ADGRG1, NHLRC4, NR1I3, AMHR2,
CBLN3, TNFRSF18, TEX101, CFAP99, PCDHB12, TPTE, GDF10, GZMM, SYT15, IL16, MOV10L1, SAA2, CLDN22, S100P, OR2L2, APOBEC4, PDE1B, DMP1, RTP4, DAND5, S100Z, SMIM23, KAZALD1, ERICH6B, SULT2A1,
PAGE4, URAD, NUTM2D, CRYBB2, AQP9, BTNL8, SLFN12L, HSPB9, ZMYND15, RORC, SLC25A52, MBOAT4, GP1BB, CTRB1, SLC22A24, LRRK2, KLK11, MOG, CYTH4, SLC25A34, ERVV-1, KCNA7, PLA2G5, ADRA2A, EVI2A,
SH2D1B, PGR, OR14J1, FBXO47, SPATA9, SAMD5, ANTXRL, PHACTR3, C8G, KCNV1, OCM, LY6G6C, ISLR2, ADAM20, ZC3H11B, IFNE, SLCO1C1, TMEM86B, TPRX1, LAMP3, IRX5, TMEM184A, ERAP2, PLA2G1B, NXN,
SPINT4, ESD, ZNF648, LPA, SLC5A9, IL17B, SERTM1, GHRH, CD80, CAV3, ABTB1, SCN2A, RAP1GAP2, TTC9C, METTL17, ORMDL3, ZNF90, OSBPL10, CD83, NRG3, MAP3K11, MT1H, ZFX, LNP1, ATP23,
BRCC3, TFF3, CFAP157, TMEM225B, SNRPD1, DNER, HAUS1, CCDC194, KLF1, EXTL1, BCL2L13, MDGA2, OSTN, FOXP2, PROKR1, SMARCB1, PLEK2, LCK, CHADL, NPAS2, KLC4, TOMM20L, CDKL3, ANO2, TSN,
UPF1, UBAP1, ZNF619, NTNG2, THUMPD2, PIGC, ATF4, H2AC25, TBC1D4, COMMD1, ATP5PO, EIF2A, EHD4, HECW2, JUND, MAD1L1, NTAQ1, UNC119, NPIPB2, MAN1A2, POM121, FKBP9, NEBL, RBL2

Decreased expression (108):
PAQR9, KIFC3, INSM1, NAT2, CEND1, SLITRK3, C16orf86, SLC35A2, PIGK, EIF3CL, ROBO4, CD19, LRRC55, HSD3B7, VAX2, PRSS22, ITIH2, FNDC7, MUSK, MUC20, F7, ZNF396, PTGFR, HSPB6, TENT5D,
CNGB1, LRRN4, GPRC6A, CPLANE2, CCDC154, STRC, TMPRSS7, SNX31, AKR7A3, SLC31A2, IMPG2, SLC9A2, VCX3B, C3, DPY19L2, CHMP4B, PLSCR2, DNAH6, ME3, SLC75A1, GJA1, IQSEC3, CBLN1, MCM3, LSM1,
RHOC, BARX1, NBPF8, SMS, PSD3, RGS2, RFWD3, FBLN1, DTX4, BDH2, SKI, MVB12B, PCNX4, USP28, ZNF491, CFAP144, PTH2, PRAM1, CTHRC1, PF4, SFRP5, LINC02560, ZNF155, HOOK3, BTD,
GNL3, SNTB1, ALPL, TMEM229B, DPEP1, SEZ6, ADGRB2, CLSTN3, ZDHHC3, HSF5, CLCN1, LRRC10B, ZNF138, MTPAP, FLRT1, TMEM102, LIF, SGK2, C5AR1, ZNF285, LRRC36, SHC2, CNIH1, SEMA3F, CTDSP2,
ARL4C, SOX13, SLC9A6, FLVCR2, SPATA6, TYW3, CLPSL1, LRRTM4
